Gene list: AA-90-AU53_10uM
Species: Homo sapiens
Database: Harmonizome dataset NIBR DRUG-seq U2OS MoA Box Gene Expression Profiles
Description: Dose=10uM, Sumatriptan, 5-HT1B Agonists;5-HT1D Agonists targeting HTR1B, HTR1D, HTR1F (Novartis, 5358)
Link: https://pubchem.ncbi.nlm.nih.gov/compound/5358
Set type: drug perturbation
Association: gene-drug perturbation associations by differential expression of gene following drug perturbation
Measurement: gene expression by RNA-seq

Increased expression (25):
- RHOG (ras homolog family member G)
- C19orf33 (chromosome 19 open reading frame 33)
- FAU (FAU ubiquitin like and ribosomal protein S30 fusion)
- TUBB (tubulin beta class I)
- TAGLN (transgelin)
- CRYAB (crystallin alpha B)
- PHPT1 (phosphohistidine phosphatase 1)
- PSMB3 (proteasome 20S subunit beta 3)
- LPA (lipoprotein(a))
- RPS19 (ribosomal protein S19)
- RPS15 (ribosomal protein S15)
- M6PR (mannose-6-phosphate receptor, cation dependent)
- SSR4 (signal sequence receptor subunit 4)
- KISS1 (KiSS-1 metastasis suppressor)
- PPDPF (pancreatic progenitor cell differentiation and proliferation factor)
- NDUFA11 (NADH:ubiquinone oxidoreductase subunit A11)
- RPL31 (ribosomal protein L31)
- ROMO1 (reactive oxygen species modulator 1)
- TMEM258 (transmembrane protein 258)
- S100A6 (S100 calcium binding protein A6)
- MYL2 (myosin light chain 2)
- S100A9 (S100 calcium binding protein A9)
- FES (FES proto-oncogene, tyrosine kinase)
- LGALS1 (galectin 1)
- RPL37A (ribosomal protein L37a)

Decreased expression (5):
- DHRS2 (dehydrogenase/reductase 2)
- PKM (pyruvate kinase M1/2)
- MCM3 (minichromosome maintenance complex component 3)
- ACTN1 (actinin alpha 1)
- SQSTM1 (sequestosome 1)
